CPC005 A375 24H-ritodrine hydrochloride-10.0
Homo sapiens, Enrichr library LINCS L1000 Chem Pert

Set type: genes differentially expressed after treatment with a drug or compound
Resource: https://clue.io/

Up-regulated or higher (35):
ABCC6, ADRA1A, AGPAT4, ANAPC5, ARHGAP22, ARID4B, ARMH3, CCL18, CCNB2, COL2A1, DEFB1, DKFZP434A062, DNAJB4, ESR1, EXOSC4, EXT1, FSD1, GMFB, IMPDH1, IMPG1, ITGB3, ITIH4, ITPR1, KBTBD2, KRT4,
LOC440434, MPP3, MYO1F, NR4A2, PRKCI, PTMA, STK39, TBC1D1, TG, TLR5

Down-regulated or lower (39):
AGL, ITGB3, SLC14A2, ETV5, PLEKHH3, EPOR, C19orf53, CALCOCO1, PNLIPRP2, PMPCA, FKBP1A, ARID1A, CNPY3, ST3GAL6, ATP9A, APBB2, ITPR3, RGS5, DMWD, DUOX2, BMP10, COCH, CD3E, BAHD1, ADRB3,
IPO13, RUVBL1, NR2F6, IGHM, WNT7A, EDA2R, LIMCH1, EDA, SEC22B, AAGAB, ARIH1, WSB2, SOX11, MIF
